Organism: Homo sapiens
Source: Enrichr library L1000 Kinase and GPCR Perturbations
Set type: genes differentially expressed after knockdown, knockout, mutation or overexpression of the named gene
Resource: https://clue.io/

Up-regulated or higher (300):
ARSD, CEP135, ZFP2, GRAP, H4C7, POU3F2, EXOC7, DCK, UBA5, TUBB7P, MC3R, TULP1, HCG4B, PRPS1L1, LOC100130331, MTMR7, NGDN, VENTX, SH2D3C, ZNF480, RARS1, TEX13A, PRM1, XCR1, SLC39A9,
SUGP1, ALAS1, ZBTB33, DOC2B, FBXO11, AVPR2, KANSL3, ACOXL, TEFM, HTR7, RAVER2, PRKACG, GART, PQBP1, PIK3R4, IL23A, SP1, RBPJL, CRB1, APRT, SUV39H2, SPIN2A, PROZ, GPR17, TBX10,
HCRTR1, LOXL1, CORT, BARX1, NYX, PCDHGA8, UNKL, NPVF, ANAPC2, ALX3, ARHGAP25, ITGA9, TAF1, GPR6, PCDHA6, CPN2, LPAR4, TSBP1, CD44, SH3GL1, OR12D3, LGALS13, AVPR1A, TTC22, NTN3,
BPHL, CCAR2, KNL1, CCDC40, NBR2, PPP2R1B, EFR3B, DTX3, TEX12, THRA, ESS2, PSG3, BIN3-IT1, ZNF576, BPNT1, MKNK1, RNASE1, PTH, MAGOH2P, TECTA, ARK2N, ODAD2, PKD2L2, BTC, RBMXL2,
SCRT1, TIAM2, SP3P, ALPK1, FGF8, LOC100507164, GSC2, ZNRF4, ANP32CP, PCDHA2, POU6F2, GRIP1, SLC25A14, TTC21B, FRK, UPF1, DIPK2B, SLC25A30, PSMC3IP, ZBTB7C, GPR68, FAM182B, TREML2, TSPAN2, PRRG3,
ERN1, C1QTNF1, CRHR1, ATP10A, ATG5, NEU2, TH, GNPTAB, TAPT1, KIR3DL1, LOC647070, EPM2A, TNR, EPHB1, GRM3, SLIT3, TTC38, PPP1R37, MTMR10, ADCYAP1R1, NOVA1, SPICE1, GPR4, DUX4L8, CNOT4,
DNAAF11, KLK15, MYO3A, ADGRL3, DLGAP1, AMELX, INSL6, PCDHA5, DGKG, MAL, TAS2R3, SYN2, ZNF205-AS1, GPR32, CHRNB4, SIGLEC8, GDF15, FLJ11292, WIF1, HBE1, RIC3, MAGIX, KLF17P1, ANKRD36BP2, ZNF614,
TMSB4Y, SOX18, DDX49, STIP1, OGT, RAD52, PPARD, ACTL7A, PTGES3, MCM3AP, MLLT1, EMC2, DHX16, HOXB8, ZNF440, PCDHGA11, CHRNA4, LOC100131510, HES2, TSSK2, SLC6A11, MYRF, SLC6A2, OR1E1, ELOA2,
FASTKD3, MAU2, TRIM23, ASB4, MAPK4, S1PR5, SPIDR, TAF9B, CHORDC1, LINC00837, PYY, KIF5C, DECR1, ZPR1P1, ZNF549, PSORS1C1, MTNR1A, MGC2889, PHF7, CDX4, CYSLTR1, TONSL, OVOL2, ACLY, RUNX2,
S1PR2, OR7C1, HR44, LMTK2, SMC6, TACR1, MLNR, IFNA16, SLC26A1, MYT1, LOC220077, RUFY1, TTTY2, SEMA3D, GPR25, MCF2, DROSHA, CFAP410, DDR1-DT, PRDM11, OR7E24, SKIL, SCAND2P, ASMTL-AS1, ALX4,
ARHGAP28, ULK4, DNAJA3, FCGR1A, MTRF1, GRM5, SH3GL3, NFKB2, IMPG1, CDC73, RBM48, CHRNE, DDX52, KLHL35, MUSK, KRT4, SMG6, DDX4, KRTAP2-4, ZNF552, NF1, FBXO38, BTK, UBC, ZNF224,
ZNF324B, GPR132, RARG, PAPOLB, RPS12, PLP1, IKZF1, ATXN8OS, SIM1, GFRA1, LY6G6E, PAX1, PLSCR2, GALR2, PAK5, TMEM143, CSDC2, TEF, ZNF235, LRRC3, WSCD2, PDX1, GABPA, ZNF132, KLF13

Down-regulated or lower (300):
ACKR2 ACTR1B ADAM19 ADAP1 ADORA1 AFTPH AGFG1 AKAP5 ALOXE3 ANGPTL7 ANXA7 APBB1 ARHGAP10 ARHGEF10L ARIH2 ARL2BP ARL8B ARMCX4 ARSB ART3 ART4 ASIC4 ATF7IP ATP2B4 AVL9
BAIAP2L2 BCAR3 BCL7B BCOR BTN2A3P C2CD5 CAMK2G CARD10 CCDC9 CCND3 CDC42BPA CDH15 CDIPT CDK19 CEBPB CHEK2 CHST3 CLBA1 CLDN4 CNPPD1 COG2 COG4 COL13A1 COX8A CPNE6
CRH CTDSPL CTF1 CYP2A6 CYP2C19 DBNDD1 DGCR5 DGUOK DNAH2 DNM2 DOK4 DPY19L1 DPYSL2 DSCAM DYNLL1 EDEM1 EDF1 EIF2AK1 EIF3A ELOVL1 EMC3 ENTPD1 ESD EVC EXTL1
FABP2 FAM120A FAM86C1P FAT1 FBXO24 FMO6P FN1 FOLR1 FOXC2 FOXD2 FRMD1 GAPDH GDAP1L1 GLB1 GNS GOLGA2P5 GPR35 GPR45 GRIN2B GRIP2 GRM1 GRM8 GSTM2 GTF2A2 GUCA1B
H2AC11 H2AP HADHA HFE HMGB1 HSPA8 HTR1D HTR6 HUNK IDH1 IDI2-AS1 IKZF4 IL13 IL17RC IL5 INTS15 IQSEC2 IST1 ITGB5 ITSN1 KALRN KCTD7 KDELR2 KDM4C KRT38
KRT8P12 KSR1 LAMP1 LARP6 LCAT LGALS13 LGALS2 LGALS3BP LIF LILRA6 LINC01963 LINC03124 LMTK1 LOC155060 LOC400084 LOC730101 LOC79999 LOC80054 LZTR1 MANBA MAPK11 MBL1P MBNL1 MCM6 MCMBP
MED8 MEGF9 MEP1A METTL2B MGAM MIA2 MLEC MLH3 MOSPD3 MRPS16 MRPS34 MTDH MUC5AC MUS81 NAA15 NAGLU NDUFAF5 NIN NPAS1 NPLOC4 OARD1 OASL OGG1 OPRL1 OR1A1
OSBPL10 OSGIN2 OXA1L PAPOLG PARP6 PAXIP1 PDE6H PGP PGRMC1 PHLDB1 PLCD1 PLCG1 PLCH1 PMS2P2 POLR2C POMZP3 POP1 PPFIA4 PPL PPP1R11 PPP6R3 PRKRA PSMD1 PSMD9 PTPA
PTPRS PUM1 PVR PYCARD PYGB RABIF RAC1 RASSF7 RBL1 RBM17 RCL1 REC8 RECQL4 RHBDL1 RHOBTB3 RIN1 RLIG1 ROR1 RPIA RPL12 RPL27 RPL30 RPL32 RPL7 RPN2
RPS15 RPS24 RPS27 RPS29 RPS3 SCAMP2 SCIN SCN2B SEC24C SEPTIN11 SERGEF SF3A3 SGF29 SHPK SKP1 SLC15A2 SLC16A5 SLC2A1 SLC37A4 SLC39A6 SLC5A1 SLC5A12 SLC66A1 SLC9A5 SMIM2
SMPD1 SNX6 SPATS2L SPEN SRF SRP54 ST3GAL4 STAG1 STAT2 STOML1 SULT4A1 SYNGR1 TADA3 TAPBP TBC1D5 TBL2 TCL1B TEX10 TGOLN2 THOC2 TIGD6 TIMELESS TLCD3A TMCO1 TMEM121
TMEM183A TNMD TOP3A TPT1 TRAM1 TRGV5 TRPV1 TTC31 TTLL3 TYMS UBA6 UCN UEVLD URM1 USP34 USP49 VDAC1 VGLL4 VPS51 WAPL ZMIZ2 ZNF3 ZNF318 ZNF358 ZNF638

Gene list: RET knockdown 96h HEPG2
